Organism: Homo sapiens
Source: Harmonizome dataset LINCS L1000 CMAP CRISPR Knockout Consensus Signatures
Set type: gene perturbation
Association: gene-gene associations by differential expression of gene A following perturbation of gene B
Measurement: gene expression by L1000 assay

Increased expression (250):
XIC LYZ RHOB DHRS2 EPHX1 ZBTB18 PPM1H CA2 CD9 TPM4 MAP7 PTK2 BLTP2 TXNDC9 CCP110 SLC25A13 PDP1 LGR5 FGFR3 ALDH2 PKM CST3 SMC1A ZNF423 DNAJA3
KRAS NRGN SCD SGK1 WSB1 CUX1 RTN2 NUSAP1 LYPLA1 MMP9 H1-0 CACNA2D2 PDPK1 ZMIZ1 SH3BP4 ARMC1 PHACTR2 ELN PRKAR2B STC2 PCP4 EFR3A RNF167 SLC38A2 CLU
FRY PON2 CADM1 F13A1 GJA1 TSPYL5 PGAM1 RHOBTB3 ID4 ZNF91 TCEAL9 TBC1D9 SLC1A3 NIBAN1 KRT23 PTPRD NCALD RXYLT1 AMOTL2 PCLO PUDP DEPTOR BEX1 MCUR1 CAB39
ARID4A KLHL9 APOLD1 PSD3 CNN3 HSPH1 MICAL2 DLG1 RAD23B COL2A1 DACH1 DNAJC15 CACNA1A BIRC2 GLUL PLIN2 CAPZA2 GALNT1 EEF1E1 DCK MMP13 MNAT1 EPHA4 FAM107A SERPINB8
GNG11 SLC38A1 CAMP GRIA2 GNAQ MAPK6 SHOX2 RGL1 MSH2 FAM131A GCA RNF6 MFHAS1 MEST PTPRK MECOM TFRC MBOAT7 TNNI2 TRPS1 ST18 HMGB1 DDX21 RYR1 LTF
SRP9 POLR2D LY6H S100A2 QPCT NFE2 EIF1AX MT1M PLS3 MBL2 CA11 DHDDS LYN GOT1 BCL2L2 TMT1A HMGCS2 ATP2B2 GTPBP8 B3GALNT1 SMAD7 HCRTR1 ALPL NDFIP1 ZNF106
CLGN GPSM2 ABCA2 FOXC1 TSPAN5 ZNF652 DLGAP5 HACD3 STARD13 SNX7 ATF3 SDCBP ENC1 FGL2 OIP5 CHI3L2 BICD2 RBFOX1 CCNE2 CEP55 TPD52L1 AURKB ACTA1 TNNT1 AKR1C3
TSPO ACADM CHKB RPS6KA5 SDC2 ZNF160 AMACR SNAP25 DNAJB6 RNPS1 RASGRP1 ACKR3 TNNC2 COL1A2 EMX2 GPX1 PLXNB1 PDLIM3 RCN2 COBLL1 GGH MTRR GABRA1 LOXL2 MRPL13
SCGN YAP1 MYBPC1 ANKRD46 GUCY1B1 S100A8 KIF5B DACT1 ATP6V1B2 TRAF5 ARPP21 ITGAE NUP107 PEG3 WFDC2 LMO2 CRISP3 ZBTB20 FBXW12 THBS4 AP1AR FTO MNDA INPP5A FZD6
MFAP3L HYOU1 ZWILCH MAN2A1 SSX2IP FPR1 PTPRG USP33 ATP1A2 DUSP3 NTRK2 IL17RB UPF3A KCNK3 DIRAS2 ABAT DSE SH3BGR KCNE4 RER1 USP48 ERBB4 GRM3 CPE TGFBI

Decreased expression (249):
RPS4Y1, EIF1AY, DIPK1A, KDM5D, AKR1B10, SRPX, LGALS4, JCHAIN, FCGBP, RARRES1, APOD, DDX3Y, VNN1, HPRT1, DHRS7, CRYBG1, NVL, TSPAN8, FGB, CASP10, PRKCA, AREG, GYPC, LGALS13, EFNA1,
TNFRSF17, LINC00623, TFAP2C, MIA, IGFBP2, IFI16, PLK1, TMEM255A, USP9Y, DEGS1, C3, KCTD12, AGTR1, PLAT, LGALS3BP, UBE2L6, NT5E, POU2AF1, SDC1, SLAMF1, TP53I3, GRB7, TFF1, PUF60, IGFBP6,
AEBP1, TM4SF4, CXCL5, DKK1, SLAMF7, KRT14, PHLDA2, PTHLH, GPX3, GABRP, CHST7, CEACAM5, FEZ1, OXTR, CRELD2, NID1, MT1H, IL15RA, TCN1, ADH1B, FGA, RGS10, TRIM14, PTBP2, CCL21,
SFRP1, FGG, SCPEP1, PITX3, SLC75A1, ITGA3, CDH17, INAVA, ABCG1, CCL5, COCH, SLPI, PNMA8A, PRDX4, ATP1A1, MT2A, NETO2, PDCD4, GIMAP6, GNPTAB, MXRA5, DAXX, RRAS2, CUTA, SYNM,
EFEMP1, MAPKAPK2, NES, GIMAP4, MICALL2, IL18, CP, KRT15, TTTY15, MT1HL1, MAB21L2, ALDOB, CDC123, BHLHE41, PRSS21, F2RL1, KLK5, PCNA, LAMC2, MX1, GCNT3, GPX2, EEF1D, MT1G, CD96,
MATN2, EPHB3, CLIC5, ZFP36L2, RHOC, ADGRA2, TM4SF1, UCK2, SERPINB5, EFNA5, RAMP1, SERPINA3, C1QB, KYNU, HOXB7, ALOX5AP, OAS1, IL15, CD1D, AGBL5, RRAS, COL4A6, CCNI, SSR4, SPRED2,
DCHS1, UBB, HSP90B2P, RRBP1, FXYD5, MUC4, CYBRD1, OPTN, SOD1, CTSG, THBS2, CHST11, HSD17B2, BAD, IER5, KCNN4, TANK, CLTB, INHBB, BST2, CYP1B1, SDC3, ASS1, CA12, RPL36,
CAST, CAMK2N1, HELZ, CD1E, TH, OGFOD3, MUC2, F2R, EAF2, BTG1, AHNAK2, GSTT1, DNMBP, TMX4, SPARC, PBX3, E2F2, GPRC5A, PRTN3, CREB3L1, CLDN8, IKBKE, LAMB3, COMMD9, TBX2,
ALDH9A1, F12, DNAJC12, ATOX1, SP110, ID3, FKBP11, L1CAM, TNFSF10, PDGFA, SPOCK2, CD69, RCAN1, EGR2, ODC1, MME, ATP10B, NID2, IL27RA, MVP, CLEC2B, CH25H, TMEM140, MT1X, CXCL14,
RTP4, JPT1, COL17A1, PRPH, NFKB1, SERTAD2, CETP, C1R, A2M, AGR2, KLF6, IVNS1ABP, RABEP2, CFH, MUC5B, CREB3L2, GATD3, PRAME, UGT2B17, CPS1, ORC1, SERPINB3, ISG20, STK17A

Gene set: TSSK1B
testis-specific serine kinase 1B. TSSK1 belongs to a family of serine/threonine kinases highly expressed in testis (Hao et al., 2004 [PubMed 15044604]).[supplied by OMIM, Mar 2008] (NCBI Entrez Gene Database, 83942)
Link: https://ncbi.nlm.nih.gov/gene/83942
